Akvpl Vs Akvpsl Derived GSE84812 1
Mus musculus, Enrichr library RNAseq Automatic GEO Signatures Mouse

Study: GSE84812
Set type: genes differentially expressed between conditions of a GEO RNA-seq study

Up-regulated or higher (250):
Abca16, Abcb9, Acsl5, Aebp2, Afap1l1, Afg3l2, Afp, Aire, Akr1c12, Alb, Ankrd29, Apoc4, Arl2bp, Arl4a, Atf1, Atp2c2, Atraid, Babam2, Bag5, Bcap29, Bcas1, Bcl7b, Bmp3, Bmp4, Bmp8b,
Bri3bp, Bspry, Ca2, Cab39l, Camk2d, Casp3, Ccdc91, Ccni, Cdh16, Cdx2, Ceacam1, Cfap20, Chlsn, Chpt1, Cldn18, Cldn3, Cldn6, Clstn3, Cmtm8, Cops4, Cops7a, Coq2, Csnk1g3, Ctbp1, Cxcl15,
Cxxc5, Cyb5b, Cyb5r3, Dhrs7, Dnaja2, Dock11, Dr1, Dusp18, Ecscr, Efna5, Eif1a, Eif2ak1, Eif2b1, Eif3h, Entpd5, Epb41l2, Ezr, Fam149a, Fam185a, Fam216a, Fam89a, Fbxl5, Fbxo36, Fgfr3, Fgfrl1,
Fkbp11, Flvcr2, Fnta, Foxp1, Frmd6, Fut1, Gars1, Gatad1, Gle1, Glt1d1, Gramd2b, Grpel1, Grpel2, Grsf1, Hdhd2, Heatr3, Hgfac, Hibadh, Hif3a, Hopx, Hoxb6, Hs3st1, Hspa9, Id4, Ift57,
Impa2, Insm1, Irx5, Isl1, Ism1, Itih2, Kars1, Kcnab3, Khdc1a, Kif5c, Kmt5a, Krt39, Lias, Lman1l, Lrrc37, Ly6c1, Maea, Mapk12, Mapre2, Marveld3, Mcc, Me2, Medag, Mgst1, Mia2,
Mnat1, Mrpl1, Msx3, Mtcl1, Ndnf, Ndp, Nefl, Nelfa, Ngfr, Ntng1, Nub1, Nudt21, Nuggc, Nup54, Ociad1, Oplah, Otop1, Oxct1, Pax9, Pcsk6, Pcsk9, Pdx1, Pebp1, Pgcka1, Phb2,
Phgdh, Pir, Pitpnb, Pkdcc, Pllp, Ppa2, Ppm1a, Ppm1g, Ppp4r2, Prdx3, Prkab1, Prkg2, Prmt6, Proc, Psat1, Pthlh, Ptprr, Pum3, R3hdml, Rab18, Rasgef1b, Rdx, Reep1, Rell1, Rfk,
Rilpl1, Rnase2b, Rpl5, Sav1, Sccpdh, Scd1, Scn8a, Sdad1, Seh1l, Selenoi, Sema3b, Serbp1, Sgsm3, Sil1, Slc16a4, Slc25a39, Slc25a4, Slc25a46, Slc35a4, Slc35f2, Slc5a6, Slc75a1, Slc7a5, Smagp, Smim10l1,
Smim14, Smim33, Smoc1, Smyd2, Snx2, Snx24, Sox2, Spry1, Spsb4, Srfbp1, Srpk2, St13, St3gal4, Stc1, Stim2, Stra6, Stxbp6, Styk1, Suox, Sypl1, Me1, Tecpr1, Tesc, Tigd2, Tmed2,
Tmed6, Tmem171, Tmt1a, Tmx1, Tomm20, Tpd52l1, Tprg1, Tprkb, Trabd2b, Triobp, Tspan1, Twf1, Ugdh, Usp46, Utp4, Vldlr, Vopp1, Wars1, Wdr36, Wfdc2, Wnt5a, Zdhhc4, Zfp185, Zfp706, Znrf2

Down-regulated or lower (250):
A1cf, A2m, A630001G21Rik, Abcc12, Abr, Ackr4, Actr5, Adamts6, Adar, Adgrg2, Adh1, Ago4, Aldh1b1, Ano7, Ap3m2, Apol9a, Apol9b, Arhgap44, Atat1, Atp2a3, Avil, Bahcc1, Birc7, Bnip5, Brsk1,
Btnl5-ps, C2, C77370, Cachd1, Cacna1a, Cacna2d2, Cacnb1, Casq1, Cbarp, Ccdc160, Ccdc9b, Cdhr2, Ceacam10, Cfb, Chrna1, Chrna4, Chst8, Cmpk2, Col7a1, Coro2b, Coro6, Cplx2, Ctse, Cyp11a1, Cyp27a1,
Cyp2c68, Cyp4f14, Dapp1, Dbn1, Dclk1, Dclk2, Ddhd1, Dgki, Dhx58, Dio1, Dlec1, Dll1, Dmkn, Dmpk, Dnah17, Ece1, Eps8l1, Evl, Fah, Fam117a, Fam124a, Fam167a, Fam221a, Fam241b, Fam43b,
Fblim1, Fbxo10, Fcgbp, Fgd1, Fgf9, Fhod3, Frmpd1, Fxyd6, Galnt12, Gbp6, Gdpd5, Gfi1b, Gga2, Glb1l2, Glipr1, Gm12888, Gm2237, Gm3468, Gm3488, Gm3636, Gm3739, Gm7609, Gm7694, Gprc5c, Gprin1,
Gramd1a, Gzma, Hdac9, Hint2, Hmx3, Hoxa7, Hoxa9, Id1, Ifi35, Ifi44, Ifih1, Ifitm1, Igf2, Igf2bp1, Igsf9b, Igtp, Il13ra1, Il25, Ina, Inpp5j, Irf7, Irf9, Irgm1, Jak3, Jmjd7,
Kcnh3, Kcnk10, Kcnmb4, Kit, Krt14, Krt17, Lcn2, Lgals3bp, Lgals9, Lmo1, Lrrc2, Ltf, Ltk, Mamld1, Mapk15, Mcm9, Meis3, Misp, Mkx, Mogat2, Mpdz, Mroh7, Msi1, Mx2, Myl9,
Myo15b, Myo1a, Nmi, Myo7a, Myzap, Napb, Nckap5, Nfatc2, Nr2f1, Oas1a, Oas1b, Oas1g, Oasl2, Ogdhl, Osbp2, Pard3b, Pard6g, Parp12, Parp14, Pcdhb5, Pcdhb9, Perm1, Pglyrp3, Phldb1, Pitx1,
Pkp1, Pla2g2a, Plcg2, Pld2, Plekhb1, Plekhd1, Plpp4, Plppr2, Pnpla3, Podn, Podxl2, Prdx4, Prkaa2, Ptn, Ptprt, Ptpru, Rgs13, Rigi, Rnf122, Rnf152, Rnf31, Rtp4, Sack1c, Sbspon, Selenom,
Sema4f, Sema6c, Serpinb6b, Serpinb7, Serpini1, Sgsm1, Sh2d6, Shfl, Shisa7, Shroom1, Slc12a7, Slc26a6, Slc29a4, Slc38a1, Slc4a8, Snx32, Sp9, Sptssb, St18, St6gal2, Stat1, Stat2, Stk38, Strc, Susd2,
Tbx3, Tcf7l1, Tet1, Tle3, Tm4sf5, Tmc6, Tmeff1, Tmem150c, Tnnt2, Trim13, Trpm5, Ttc22, Ttpal, Uba7, Ush1c, Usp18, Usp35, Vgll1, Whrn, Ypel4, Zbp1, Zfp13, Zfp775, Znfx1, Zp2
